Genes Down-Regulated In HD Vs Control iPSCs After 100 D Of Differentiation GSE109534
Mus musculus, Enrichr library HDSigDB Mouse 2021

Study: GSE109534
Set type: gene signatures collected for Huntington's disease research
Resource: https://www.hdinhd.org/

Genes (417):
Efna5, Ccn4, Timp4, Lmx1b, Ntrk2, Pcdha7, Luzp2, Slc5a7, Pld5, Nacc2, Mdm2, Plcxd3, Ecm2, Parp14, Hnmt, Sat1, Fgf14, Trim9, Epdr1, Hoxc9, Pde3a, Grm1, Tll2, Nrp1, Hs3st5,
Hoxa2, Agfg1, Cdkn1a, Lgr5, Slc17a6, Apcdd1, Ednra, Chodl, Dusp6, Parp8, Sox21, Kcnj2, Tfpi, Vgll3, Lrp2, Slc7a2, Tspan2, Ttc34, Csrnp3, Grik1, Mchr1, Hoxa4, Ranbp3l, Tstd1, Cdh8,
Pde8b, Arhgap31, Tff3, St8sia1, Ccdc198, Eps15, Lyplal1, Klhl13, Itga1, Aldh5a1, Cavin2, Pcdh18, Mast4, Prdm1, Abi3bp, Tnfrsf10b, Me1, Arhgef4, Efcc1, Scrn3, Pamr1, Sytl2, Ppp1r1c, Lif, Ndufaf8,
Gria4, Scn1a, Hoxb6, Hoxb5, Stk32a, Bax, Cadm2, Nova1, Ankub1, Spon1, Dram1, Gdnf, Mab21l2, Dchs2, S100a16, Apol6, Elk3, Acer2, Klhl41, Snx10, Chst9, Arhgap42, Vsx2, Hoxa3, Hoxd10,
Tmeff2, Hoxb2, Casd1, Lyrm2, Gpr37l1, Sema5a, Kcnip1, Rgs4, Pcdha2, Foxa2, Galntl6, Ptchd4, Cobll1, Sparcl1, Clec3b, Npy2r, Pcsk1, Parp9, Ifit1bl1, Cisd1, Hspb8, Fst, Trpc1, Fa2h, Prokr1,
Adamtsl1, Cbln2, Cdk6, Rerg, Rragb, Gfra1, Pcdha8, Pcdha6, Hhip, Atp8b1, Shh, Angptl2, Borcs7, Apc, Klhl1, Susd1, Col12a1, Gpc6, Slc22a15, Chrm3, Sh3d19, Negr1, Zmat3, Plp1, Elmod1,
Ubl3, Ebf2, Angpt1, Nectin4, Fam135a, Tc2n, Ampd3, Fdxr, Dzip3, Inpp5d, Sema3c, Grin3a, Cryz, Esrrg, Emb, Hoxc12, Ank3, Bcat1, Pcdha1, Zbtb7c, Col23a1, Vwc2, Caln1, Smim18, Pvt1,
Hotairm1, Prkacb, Eda2r, Kctd4, Nebl, Greb1l, Foxf2, Rab27b, Ogn, Sox14, Pi16, Ncam2, Amigo2, Fosl1, Cytl1, Enpp2, Ogfrl1, Dio3, Faim, Eppk1, Elavl2, Wwp1, Rab6a, Cd70, Pgf,
Ryr3, Crispld1, Inpp1, Hoxa10, Ednrb, Pi15, Arhgef6, Rsph4a, Lpar6, Eva1c, Kif26b, Lum, Cpq, Dnai3, Dph6, Irx5, Hs6st3, Samd5, Phyhipl, Adam32, Flrt3, Phlda3, Frzb, Ntn1, Pde1c,
Zpld1, Lrrn3, Kat2b, Enkur, Mcf2, Lrrk2, Abca1, Podn, Psca, Irx3, Gdf10, Cd248, Pcsk2, Ildr2, Herc6, Cd109, Cdh20, Trim12a, Agt, Sync, Entpd3, Cpeb2, Ccdc90b, Fgl2, Samd9l,
Neurl2, Cdk2ap1rt, Pter, Nkx6-2, Kcng2, Tigar, Pcdhb17, Hecw2, Maml2, Kcnj16, Pgpep1, Foxb1, Rab31, Aspn, Sv2c, Mcc, Tmem190, Rrm2b, Col14a1, Itgb8, Greb1, Cebpzos, Faxc, Crhbp, Ano5,
Lhx1, Dtx3l, Rgcc, Slc7a11, Gng11, Ccl2, Osbpl3, Grhl3, Aldh1l1, Coxfa4l2, Pkia, Gpr137c, Sim2, Bbox1, Lgi3, Pappa, Egr1, Xkr4, Gbx2, Cyp1b1, Slc24a1, Nxt2, Cep126, Eef2kmt, Abcg2,
Hoxb4, Impact, P2ry1, Kdr, Lgals1, Sesn1, Tspan6, Cntnap3, Postn, Cracdl, Edil3, Scn4b, Art3, Ntrk1, Fgf1, Tmod1, Sgpp2, Slc44a3, Slc16a6, Kctd1, S1pr3, Tex9, Cdh13, Dthd1, Sptssb,
Acer3, Calcrl, Ctso, Cdh10, Pcdh17, Pon2, Denr, Tenm2, Sema6d, Zcchc24, Hoxa5, Btg2, Rps6ka6, Foxp2, Gpr155, Jam2, Rbpms2, Tacr1, Mims2, Aen, Fas, Zic1, Itpr2, Foxc1, Arhgap18,
Usp32, Cav1, Spata18, Inka2, Tmem150a, Snx14, Tlr4, Gadd45a, Spata6, Prr5l, Aqp4, Dclk1, Nefl, Arhgap24, Ttc6, Iapp, Kcnip4, Dipk1a, Sntb1, Piezo2, Prrg1, Glipr2, Irak1, Rfx4, Scn9a,
Retreg1, Nrg1, Hoxc6, Ptger3, Ripor3, Myom1, Alcam, Ifit2, Scn2a, Pcdha3, Trim6, Has2, Col8a1, Asah1, Nipal2, Zic3, En1, Lrrc49, Ddc, Rnf32, Rftn2, Sln, Gdf15, Gng12, Npas3,
Gpm6b, Tapt1, Tmem65, B2m, Lhx5, Tnn, Dio3os, Nkx6-1, Slc25a34, Synpo2, Rhoq, Ntng1, Hes2, Cav2, Fsip2, Zic4, Igsf10
